Organism: Homo sapiens
Source: Harmonizome dataset CMAP Signatures of Differentially Expressed Genes for Small Molecules
Set type: small molecule perturbation
Association: gene-small molecule associations by differential expression of gene following small molecule perturbation
Measurement: gene expression by microarray

Increased expression (98):
PDLIM4, BEX1, AOC2, TNC, FGF22, TNFRSF13B, ZMIZ2, LY6G6C, RPS6KA6, DCTN1, BST2, OCLM, SPACA9, MPL, COL13A1, SRSF7, ZFP36L2, JAM3, CD47, HOXA11, LDHB, SYN2, XIST, DMPK, PROZ,
PTHLH, GEMIN7, PPARD, MAGEA3, DDIT4, GPRC5D, PAK4, FLT1, PPFIBP2, PER1, CARD14, ADGRL3, TCEAL9, GAS1, UCHL1, HEY1, RBFOX1, GSTA4, AKR1B1, HPX, INKA2, C3AR1, SLC49A3, FSTL3, LINC03124,
KCNN1, DIO2, GCNT3, CYLD, LIN7A, PECAM1, SPOCK2, CCK, CFHR4, ATOSB, FGF13, ADAMTS13, FRZB, CDK18, CACNB1, SLCO1A2, LDB3, MDFI, CASP10, UBE3A, KIF13A, GLYAT, BTNL3, KCTD12, PLEKHF1,
FGFR1, ALK, KLHL25, ATN1, UMPS, HOXB5, KCNS1, NEK9, MMP25, INSIG1, CUL7, GABBR1, GABRB2, CDC42EP1, CYP4F12, ING4, RASAL1, RPAP1, CDKN2A, ITGB3, VIM, PSAT1, KSR1

Decreased expression (97):
- ABLIM3 (actin binding LIM protein family member 3)
- ATAT1 (alpha tubulin acetyltransferase 1)
- ATG16L1 (autophagy related 16 like 1)
- BET1L (Bet1 golgi vesicular membrane trafficking protein like)
- BMP15 (bone morphogenetic protein 15)
- CARF (calcium responsive transcription factor)
- CCDC134 (coiled-coil domain containing 134)
- CDON (cell adhesion associated, oncogene regulated)
- CHRNB2 (cholinergic receptor nicotinic beta 2 subunit)
- CLCN6 (Cl-/H+ antiporter 6)
- CLEC4E (C-type lectin domain family 4 member E)
- CLIC2 (CLIC family member 2)
- CLIP4 (CAP-Gly domain containing linker protein family member 4)
- CPED1 (cadherin like and PC-esterase domain containing 1)
- CPNE7 (copine 7)
- DMTN (dematin actin binding protein)
- DOK5 (docking protein 5)
- DPY19L1P1 (DPY19L1 pseudogene 1)
- DRD1 (dopamine receptor D1)
- EPX (eosinophil peroxidase)
- ETNK2 (ethanolamine kinase 2)
- F2R (coagulation factor II thrombin receptor)
- F9 (coagulation factor IX)
- FAM110B (family with sequence similarity 110 member B)
- FAM184A (family with sequence similarity 184 member A)
- FCHO1 (FCH and mu domain containing endocytic adaptor 1)
- FGF6 (fibroblast growth factor 6)
- FLCN (folliculin)
- FRMD1 (FERM domain containing 1)
- GAMT (guanidinoacetate N-methyltransferase)
- GFI1 (growth factor independent 1 transcriptional repressor)
- GJA8 (gap junction protein alpha 8)
- GNA14 (G protein subunit alpha 14)
- GNG3 (G protein subunit gamma 3)
- GNG4 (G protein subunit gamma 4)
- H2AC14 (H2A clustered histone 14)
- HMHB1 (histocompatibility minor HB-1)
- HOXA4 (homeobox A4)
- HTR1E (5-hydroxytryptamine receptor 1E)
- IBSP (integrin binding sialoprotein)
- IGSF6 (immunoglobulin superfamily member 6)
- IL1RAPL2 (interleukin 1 receptor accessory protein like 2)
- ITGA8 (integrin subunit alpha 8)
- ITIH2 (inter-alpha-trypsin inhibitor heavy chain 2)
- KRT15 (keratin 15)
- LAMP3 (lysosome associated membrane protein 3)
- LLPH (LLP homolog, long-term synaptic facilitation factor)
- LOC257152
- LOC729164
- LZTS3 (leucine zipper tumor suppressor family member 3)
- MAB21L4 (mab-21 like 4)
- MACF1 (microtubule actin crosslinking factor 1)
- MPP3 (MAGUK p55 scaffold protein 3)
- MSI1 (musashi RNA binding protein 1)
- NFKBIL1 (NFKB inhibitor like 1)
- NPR3 (natriuretic peptide receptor 3)
- OR1G1 (olfactory receptor family 1 subfamily G member 1)
- OVOL1 (ovo like transcriptional repressor 1)
- PCDHB13 (protocadherin beta 13)
- PDE6C (phosphodiesterase 6C)
- PDE8B (phosphodiesterase 8B)
- PIGQ (phosphatidylinositol glycan anchor biosynthesis class Q)
- PLPPR1 (phospholipid phosphatase related 1)
- PODNL1 (podocan like 1)
- POU4F2 (POU class 4 homeobox 2)
- PTGER2 (prostaglandin E receptor 2)
- RAPGEFL1 (Rap guanine nucleotide exchange factor like 1)
- REM1 (RRAD and GEM like GTPase 1)
- RFXAP (regulatory factor X associated protein)
- RIN1 (Ras and Rab interactor 1)
- ROBO3 (roundabout guidance receptor 3)
- S100A7 (S100 calcium binding protein A7)
- S100A9 (S100 calcium binding protein A9)
- SAYSD1 (SAYSVFN motif domain containing 1)
- SCD5 (stearoyl-CoA desaturase 5)
- SDC3 (syndecan 3)
- SLC4A8 (solute carrier family 4 member 8)
- SNTA1 (syntrophin alpha 1)
- SSBP3 (single stranded DNA binding protein 3)
- SSTR4 (somatostatin receptor 4)
- STARD3 (StAR related lipid transfer domain containing 3)
- STRA6 (signaling receptor and transporter of retinol STRA6)
- SULT1B1 (sulfotransferase family 1B member 1)
- SULT4A1 (sulfotransferase family 4A member 1)
- TMEM121 (transmembrane protein 121)
- TRMT9B (tRNA methyltransferase 9B (putative))
- TRPC5 (transient receptor potential cation channel subfamily C member 5)
- TTLL1 (TTL family tubulin polyglutamylase complex subunit L1)
- ZNF205 (zinc finger protein 205)
- ZNF34 (zinc finger protein 34)
- ZNF41 (zinc finger protein 41)
- ZNF446 (zinc finger protein 446)
- ZNF484 (zinc finger protein 484)
- ZNF506 (zinc finger protein 506)
- ZNF711 (ZFX family zinc finger ZNF711)
- ZNF750 (zinc finger protein 750)
- ZNF862 (zinc finger protein 862)

Gene list: haloperidol-5638
